# Tirabrutinib (hydrochloride)_A498

Organism: Homo sapiens
Source: Harmonizome dataset Tahoe Therapeutics Tahoe 100M Perturbation Atlas
Set type: drug perturbation
Association: gene-drug perturbation associations by differential expression of gene following drug perturbation
Measurement: gene expression by RNA-seq

Tirabrutinib (hydrochloride) perturbation in A498 cell line (Tahoe Therapeutics)

Increased expression (100):
MYH9, FTH1, SPTBN1, SOD2, EEF2, SERPINE1, CSF1, HSP90AB1, DDIT4, VCAM1, ICAM1, YWHAZ, ANKRD33B, FLNA, SPAG9, CXCL8, YWHAQ, G0S2, HSPA5, NAMPT, PPP1R15A, NFKBIA, APP, MARCHF6, PLK2,
ATP1B1, SUCO, WDR43, TNIP1, MSN, GOLGA4, BHLHE40, PLEC, CADM1, ANXA1, WAC, HNRNPA2B1, MDM2, FMNL2, ZFAND3, NPM1, RAB1A, YWHAG, TPM3, DYRK1A, ATP13A3, ABTB2, GLS2, LRRFIP2, RPS4X,
NOP58, PTPRJ, DENND2B, RHEB, KMT2C, HNRNPU, COPA, TM9SF2, ACBD3, FXR1, CALM2, DENND4A, RAD23B, PPP1R15B, TNFRSF10B, EPB41L2, TSC22D2, PPP1CB, TFG, IFRD1, HELZ, ADM, PABPC1, QKI, RIPK2,
PRRC1, CLINT1, CRY1, TRIO, CXCL3, CALU, ADAM9, RAD21, PSME4, SQSTM1, XPO1, RBM39, HBP1, USP3, TRA2A, SMG7, TOP2A, ADAM17, YWHAE, ALDH1A1, NCKAP1, KDM6A, ARIH1, FSCN1, CXCL2

Decreased expression (100):
FRMD4A, IGFBP3, TMSB10, VIM, GPC6, FTL, TSHZ2, GLIS3, CP, RPL35A, MT2A, SCD, TFPI, SPARC, IMMP2L, RNF213, HLA-B, EHBP1, RAI14, ZBTB20, IFI44L, ZC3HAV1, OSMR, RPLP1, CD44,
RPL28, PDE4D, RPS19, EXT1, PBX1, IFI16, EIF2AK2, CMIP, BICD1, APOL1, EFNA5, GAPDH, PARP14, RPS8, ZMYND8, CUX1, CTSD, CA12, TANC2, EXOC4, IFITM3, RPL34, NRP1, PLIN2, RIGI,
RPL23, IFI6, PFN1, EGFR, HM13, PRKCA, STAT1, IFI27, MX1, ASPH, RPS6, OXR1, VCL, PLOD2, CDCP1, BNC2, SP100, LY6E, ARL4C, RPL31, S100A6, S100A11, RPL37A, KCNMA1, ANXA4,
NSMCE2, RAD51B, CYBA, MRPS6, RHEX, CLMP, RPS24, UBE2D2, NSRP1, RPS21, IFIT2, TNS3, VPS13B, PTGR1, LGALS1, PTH2R, TENM3, SPIDR, RPL36A, CYB5R3, RPL36, ETV6, RPLP2, RPL9, DCBLD2
